# harmine-2750

Organism: Homo sapiens
Source: Harmonizome dataset CMAP Signatures of Differentially Expressed Genes for Small Molecules
Set type: small molecule perturbation
Association: gene-small molecule associations by differential expression of gene following small molecule perturbation
Measurement: gene expression by microarray

Increased expression (100):
N4BP2L1, PSMD9, ATF3, NRSN2, CYP2B7P, MMP14, FOSL1, GGT1, PLEKHF1, RSL1D1, SLC5A5, TNFRSF10B, KREMEN2, ATP2A2, N4BP2L2, FAS, PTEN, CLDN15, NOS1AP, GNAT2, NPR3, TBCD, PODNL1, RAD54L2, ALDOB,
OVGP1, ALDH2, ZRSR2P1, SLC11A1, MICOS10P1, MAPK8IP1, ELOA2, CLEC4E, MLN, H3C2, FAXDC2, MST1, LIF, H3C10, SESN1, SMIM7, ACKR5, GUCA1B, MYH11, EFR3B, ZNF3, KAT6A, GADD45A, NHLH2, PLAC4,
BTG2, LTB4R, LOC157562, SARM1, RPL31, HRH2, APOLD1, NSUN6, CRYGC, CDKN1A, LENEP, CTSF, MYL10, MDM2, NPR1, SYDE1, GPR87, BCAN, TAS2R1, TLX3, INPP5D, PRDM2, RDH16, SH2D3A, MAP4,
KCNA5, ZNF606, FCGR2C, ACTA2, UCN, H2AC18, SLN, EML2, MED31, SCNN1A, SAMSN1, OAS2, ZFP36L2, IL11RA, TAAR5, PPP5C, RPS11, ACRV1, CCL13, RGS5, LINC00216, THRB, ALDH8A1, TAPBP, TAT

Decreased expression (100):
ABHD3, ACVR1, ADCY6, ARMCX5, ATP1B1, BEX4, C1GALT1, CBR3, CDC37L1, CENPI, CLEC16A, CLPX, CPTP, CRY1, CTPS1, DDIT3, DIP2C, DTWD1, EAF2, FANCL, FERRY3, FHOD1, FOXD1, FOXK2, GCA,
GINS4, GLMN, GUSBP3, HIRA, HP1BP3, HSPA14, HSPA2, KCTD20, KIF11, KIF16B, LMBRD1, MAGEF1, MATCAP2, MED4, MGAT1, MNS1, MRPS31, MSL1, MTMR6, NLK, NOC3L, NOL8, NPY1R, OFD1, OSGEPL1,
PCTP, PDZRN3, PLCG2, PLEKHA5, PMM2, POLE2, POLR2J2, POLR3B, POMT1, PP14571, PPP1R13B, PRIM1, PRR3, PUM3, PUS7L, RAB23, RAI14, RBM12, RBM28, RBM4B, RNFT1, RPAP3, SCAF8, SFMBT1, SLC35A5,
SNUPN, SOAT1, SPAST, SPC25, TIMM10B, TIPIN, TMEM268, TNKS2, TRAF6, TRIM13, TRMT11, TRMT61B, TSEN2, TUBGCP5, UBA2, USP13, USP6, VPS54, WDR44, WDR7, WWC2, ZCCHC2, ZNF165, ZNF184, ZNF652
